ROCK1 INHIBITION MOUSE GSE25829 SAMPLE 490
Mus musculus, KEA3, kinase perturbations GEO library

Content: genes that change after a single kinase is perturbed (GEO study)

Genes (398):
Ccdc190 1700088E04Rik 1810009A15Rik Bmerb1 Shfl Coxfa4l3 Aamdc Abcb1b Abcc12 Abi3 Acd Acot11 Acot13 Acy1 Adcy8 Adgra1 Adgrb3 Adgre1 Adra2a Adss1 Ak5 Akap14 Aldh3b1 Alox5ap Amer2
Anapc5 Antxr1 Ap3m2 Apobec1 Apobr Aqp4 Araf Arap3 Arhgdib Arhgef19 Arhgef4 Arl11 Atf6b Atp2a2 Axl B9d2 Babam1 Bbs9 Bcas3 Bdh2 Btk C1qb C1qc C2cd3 Capg
Capn1 Casp7 Cavin3 Cc2d2a Ccdc39 Ccl12 Ccl3 Ccl4 Ccn5 Cd52 Cd53 Cd82 Cd84 Cdk5 Cdk5rap3 Cenpb Cep41 Cfap263 Cfap52 Ch25h Chst1 Churc1 Cimap3 Cldn2 Cmpk2
Cmtm3 Cmtm5 Cnpy2 Coa3 Col16a1 Col26a1 Cope Coro1a Crygs Cryl1 Cryzl1 Csdc2 Csrp2 Cstf2 Ctnnd2 Cutc Cx3cr1 Cyp2j9 Cyp4f13 Cyp4f18 Dbp Dcp1b Ddx25 Decr2 Dgkg
Dhrs1 Dhrs7b Dhrsx Diablo Diras1 Dnai4 Dnajb13 Dnajb2 Dnali1 Dok3 Dpysl4 Dpysl5 Drc3 Drp2 Dusp23 Dym Dynlrb2 Dynlt2b Ebp Ednra Eef1akmt1 Eif2s3y Emp3 Enkur Ephb2
Etfb Evi2a Fabp3 Fam107a Fam114a1 Fam117a Fam229b Fbxo16 Fbxo36 Fbxo6 Fcer1g Fcgr3 Fcgr4 Fcrl2 Flt1 Fxyd5 Gal3st1 Galk1 Galnt11 Gamt Ganc Garnl3 Gata2 Gba1 Glb1
Gldn Gmppa Gmpr2 Golim4 Grhpr Gstt3 Gstz1 Haghl Hdac6 Hdc Hdlbp Hebp1 Hint2 Hmgn2 Hspa1a Hspa2 Hspb1 Hspb6 Ift122 Ift140 Ift172 Ift27 Ift43 Igsf9 Il11ra1
Il18 Ints1 Ints3 Iqce Iqgap2 Itgb3bp Itgb4 Itpr1 Jakmip1 Kank4 Kazn Kcnab2 Kcnb1 Klhl6 Kndc1 Krcc1 Lage3 Laptm5 Lat2 Lcp1 Ldb2 Lims2 Llgl2 Lman2l Lmod1
Lrba Lsp1 Ly86 Lynx1 Lyplal1 Lyz1 Lyz2 Maged2 Map2k2 Mdga2 Mdh1b Med16 Mif4gd Miga1 Mknk1 Mlf1 Mmd2 Mmp14 Mns1 Morn5 Mpv17 Mrpl17 Mrpl24 Mrpl54 Ms4a6d
Ms4a7 Msrb1 Msrb2 Mvb12a Mvb12b Myl4 Myo1f Myo7a Naa10 Naprt Nat14 Nav1 Ncf4 Nckap1l Nectin2 Nek11 Nek5 Nisch Nme5 Nphp4 Npr2 Nrep Nsdhl Nsun4 Ntpcr
Nudt18 Nup210 Nupr1 Oma1 P2ry13 P2ry6 Pacrg Paqr7 Parp14 Parp3 Pbp2 Pcyt1b Pde1b Pde6d Pdlim2 Pdlim4 Pdlim7 Pdzrn3 Per2 Pgls Pgm2 Pigp Pih1d1 Pitpna Plec
Plek Plekha4 Plin3 Plin4 Pmvk Pold4 Poldip2 Ppp1r1a Ppp2r2b Prepl Prkcb Prr13 Psd2 Ptges3l Pxmp2 Rab15 Rab27a Rab3d Rab6b Rasgrp3 Rassf4 Rbl1 Rbms3 Rcan1 Rdh5
Rec8 Renbp Rfc2 Rftn2 Rfx2 Rfx4 Rgs10 Rhoj Riiad1 Ripply1 Rnft2 Rras Samd14 Satb1 Scg2 Selenbp1 Serhl Shd Sirt5 Slamf9 Slc12a8 Slc15a3 Slc25a10 Slc2a6 Slc38a3
Slc46a1 Slc46a3 Slc6a17 Slc8a1 Slco2b1 Slit2 Smarca2 Smoc1 Smpdl3b Snf8 Sntg2 Snx6 Sort1 Spag6 Spata24 Spp1 Srf Srsf3 Ssu72 St3gal5 St6galnac2 Stk36 Stxbp4 Suds3 Svop
Taf9b Tagln3 Tbc1d5 Tceal3 Tceal5 Tceal6 Tdrkh Tekt1 Tenm4 Tgfbi Timp1 Tlcd1 Tmem198b Tmem205 Tmem254 Tmem42 Tmem86a Tmie Tmod2 Tnc Traf1 Trem2 Trp53inp2 Ttc8 Txnrd2
Tyrobp Uap1l1 Uba7 Ubxn6 Unc13b Uqcc2 Usp20 Uxt Vamp5 Vav1 Vgf Vstm4 Vti1a Washc3 Wfdc17 Wnk2 Wnt7a Wwp2 Xpr1 Yif1a Zer1 Zmym3 Zranb3
